Pseudomonas aeruginosa_mouse_cultured airway epithelial cells_GDS3040_microbe:53
Mus musculus, Enrichr library Microbe Perturbations from GEO

Study: GDS3040
Set type: genes differentially expressed after infection
Resource: http://www.ncbi.nlm.nih.gov/geo/

Up-regulated or higher (293):
Dusp10, Tifa, Lif, Plk2, Saa3, Ccdc120, Tubb2a, Cxcl10, Bhlhe40, Sgk1, Cdkn2b, Plat, 9130221J17Rik, LOC100504128, Rnf19b, Trim15, Cxcl15, Utp14b, Parp8, Nfkbia, Cxcl2, Cwh43, Tmsb15a, Atrip, Tacstd2,
Irf1, Arrdc3, Maff, Mir22hg, Dusp6, Mbd3, Irak2, 3930401B19Rik, Pmaip1, Apba3, Ovol1, F3, Vasn, Klf9, Acta1, F2rl1, Upk3bl, Bag2, Hmox1, Rab20, Prdm1, Krt17, Klf7, Cirbp, Gprc5a,
Slc45a3, Srf, Rnd3, 1200015M12Rik, Mgp, Spry1, D5Ertd560e, Pard6g, Fam110c, Csrnp1, Gpr87, Rap2b, Nfkbie, Gm7536, Rela, Tnfrsf12a, Nfkbiz, Ereg, Pard6b, Has1, Nr4a2, Itprip, Pim3, G6pd2, Gramd1a,
Ceacam1, Fam110a, Yrdc, Plac8, Kctd12, Sfn, Brca2, Cxcl16, Cxcl1, Ptgs2, Rasd1, Dhrsx, Ccnl1, Ifrd1, Sertad1, Nr4a1, Edn1, Ccl20, Plaur, Actg1, GM19586, Krt23, Mab21l4, Depp1, Actb,
Sdc4, Vnn1, Eva1c, Osgin1, Cybb, Serpinb1a, Gadd45a, Zyx, Acat3, Lmcd1, Tnf, Slc2a1, Krt4, Fam43a, Gm20735, Egr1, Klf2, Zfp36, Krt14, Arrdc4, Wfdc18, Iffo2, Tyw5, Avpi1, Prss22,
Ccn2, LOC100505088, Atf3, Cdc42ep1, Adm, Tuft1, Pim1, Mab21l3, Kcne2, Fosl1, Krt8, Ppp1r15a, Vcam1, Atf4, Tgif1, LOC73899, Crygs, Ecm1, Csf3, Tnfrsf23, Cxcl5, Vegfa, Csrp1, Tlr2, Slc6a14,
Srsf5, Serpine1, Nfe2l2, Zc3h12a, Reg1, Arhgap22, D730045B01Rik, Fosb, Spns2, Dnajb1, Gpx1, 1810013A23Rik, Clic4, Irs2, Egr3, Aaas, Il13ra2, Ncoa7, Brd2, Amotl2, Cst6, E430024C06RIK, Ier5, Junb, Borcs6, Palld,
A130040M12Rik, Acy3, Map2k3os, Jun, Frat2, Arg1, S100g, Gadd45b, Fosl2, Tcim, Skil, Emd, 5033430I15Rik, C030046G05, Nr1d1, Nfkbid, Klf4, Ccrl2, Wsb1, Hilpda, 1500015A07Rik, Egr2, Artn, Hbegf, Tuba1c,
Cdc42ep3, Sqstm1, Pthlh, Lpar6, Hspa1b, Pmp2, Tsc22d1, Epha2, Trib1, Ptger4, Nabp1, Btg2, Clcf1, Arf2, Tiparp, Edn2, Rnf19a, Thbs1, Arid5b, Per1, Csf2, Gm8801, Myc, Arc, Sprr2a1,
Adat2, Rhob, Ier2, 9230104K21Rik, Cdc42ep4, Nfil3, Errfi1, Ch25h, Rcan1, Icam1, Cldn4, Proser2, Klf6, Tnfaip3, Hcar2, Rusc2, Ehd1, GM20249, Areg, Nr4a3, 1200016E24RIK, Itpkc, Vnn3, Sertad2, Gdf15,
Klf11, Frmd6, Noct, Dusp4, Trex2, Rnf39, Kdm6b, Slc25a25, Cish, Gbp2, Mafk, 6720475J19Rik, Shb, 4833438C02Rik, Map2k3, Ccng2, Arid5a, Dusp5, Btg1, Fos, Dusp8, Fhl2, Ccn1, Hs3st1, Cited2,
Sprr1a, Orm1, Coq10b, Slpi, Psca, W91776, Chac1, Gadd45g, Phlda1, Tnfaip2, Dnajb4, Trim16, BC094435, Krt18, Dusp1, Ier3, Timp3

Down-regulated or lower (307):
Mat2b, Tgfbi, Harbi1, Zfp280c, Zfp85, Gm32819, Lbr, AW046287, Zfp267, F5, Zfp65, Foxa2, Fam217b, Bambi, Gm8615, Cep290, C1qc, Card6, Bex2, Enoph1, Ugt2b34, Tyrobp, Bbs1, Zbtb9, Spp1,
Dbt, Ro60, Tstd1, Rab33b, Eid1, Hcls1, Zfp551, Zbtb14, Id1, Syap1, Clec2d, Chm, Riox1, Trappc2b, Prkaa1, Mylip, Slc16a12, Zfp748, Igip, Stard3nl, Tspan13, Papolg, Ctu1, Ppp1r3b, Scgb3a1,
Fbxl18, Cckar, Rspry1, Unkl, Zfp322a, Abhd3, Zfp474, Fnip2, Klk11, Rbm7, Bbs4, Ppwd1, Zfc3h1, Hlf, Trf, Ift70b, Rnf227, Hes1, Akr1c14, Lcor, Ppp1r36, Sult1d1, Zfp871, Zbtb1, Chsy1,
Tent5a, Zcchc10, Zfp960, Fbxo11, Ca8, Prr15l, Synrg, Pon1, Dhps, Noa1, Zfp472, 4921524J17Rik, Zbtb11, Zfp617, Ctss, Dsel, Zfp467, Vamp7, Clk2, Zbtb18, Gsta2, Sp3, Secisbp2l, Ddit4, Irgm1,
Agmo, Mxra8, Zfp58, LOC100505274, Gp2, Ly86, Lipt2, Ppcs, Slx4, Chad, Hoxa2, Smug1, Gpr155, LOC100504952, Adrb1, Serping1, Arrb1, Dtx3l, Dpy19l4, Zfp810, Heatr3, Cat, Osbpl11, Spryd7, Rad21,
Bpnt2, Gtf3c4, Uspl1, Msh6, Tmt1a2, Zfp750, Prr18, AI467606, Fam229b, C1qb, Dennd4c, Lrrn3, Ccdc122, 9230114K14Rik, Klhl42, Rarb, Cdc50b, Stk26, Lipo1, Cyp1b1, Fblim1, Cdh26, Efr3a, AU021092, Fam47e,
GM19491, Tfb2m, Mettl18, Hey1, Atp6v1b1, Rnf186, Slc38a1, Rasef, Kcnmb2, Bpifb1, Nxt2, Cyb5r4, Cadps2, Zswim3, C030048H21Rik, Tbc1d32, Crcp, Otx1, Zfp87, Tob2, Sult1c1, Dnajb14, Nop58, Ormdl1, Cldn10,
Zfp51, Pip4p2, Csrnp2, Triap1, Lypd2, Zfp759, Cfap46, Rdh13, Ints12, Tgtp1, Lrif1, Mpeg1, B3galt2, Fubp3, Fpgt, Upf3b, Zfp623, Kpna4, Srsf10, Chpt1, Cmtm6, Dnah7a, Zfp784, Socs3, Thap11,
Slc33a1, Zranb2, Gal, Zfp12, Gm4354, Retnla, A430108G06Rik, Casp8ap2, Ube2q2, Osr1, Flvcr2, Ackr3, Sox2, Taf9-ps, Ferry3, Pnrc2, Plpp3, Rsrp1, Gna14, Csf1r, Kctd21, Gga3, Tsc22d3, Dmbt1, Plce1,
Cbll1, Eml2, Atp8b1, Nudt12, Chmp1b, Cldn8, Trim30a, Med20, Adgre1, Cd177, Cd52, Lpar3, Zscan22, Zfp647, Prp2, Hoxa1, Anpep, Zbed4, Pank3, Edc3, Scgb1a1, Calml3, Kbtbd7, Mmp12, 2610021A01Rik,
Ddx28, Caap1, Rnf135, Zfp637, Cyb5d1, Nipsnap3b, Six1, Fbxo5, Ddit4l, 2010315B03Rik, Iqub, Nptn, Rpusd4, Echdc1, 9930012K11Rik, Mtif3, Fcer1g, Kti12, Zfp53, Ddx6, AI987944, Pigr, Casp2, Zfp799, Tirap,
Sos2, Cnep1r1, Oas1a, 3110073H01Rik, Dzank1, Lrrc58, Tstd2, Rab5c, Zfp866, Dmrt2, Msantd4, Luc7l3, Zcchc3, Elapor1, Abca13, Klf15, Zfp626, Wfdc17, Fhip2b, Txnip, Dipk1a, Zfp955a, AW112010, Pgap4, Pex12,
Ep300, C1qa, Zfp7, Slc4a5, Nhlrc3, Pdcl, Slc16a7
